Niclosamide (olamine)_A-172
Homo sapiens, Harmonizome dataset Tahoe Therapeutics Tahoe 100M Perturbation Atlas

Niclosamide (olamine) perturbation in A-172 cell line (Tahoe Therapeutics)

Set type: drug perturbation
Association: gene-drug perturbation associations by differential expression of gene following drug perturbation
Measurement: gene expression by RNA-seq

Increased expression (100):
CDH13, ADAMTS6, COL5A1, AHNAK, PODXL, SQSTM1, HSP90AB1, MAP1B, IGFBP3, SPARC, FN1, TPM4, EGFR, SLC39A11, HSP90AA1, MACF1, KCNQ5, HNRNPA2B1, FLNA, VIM, EEF2, CACNA2D3, HSPH1, FSTL1, ASPH,
CALR, AHNAK2, ABI3BP, PALM2AKAP2, RPS6KA2, RND3, PBX3, MSN, TPM3, CENPF, DST, NIBAN1, CYTH3, ABL2, SUCNR1, EFNA5, POTEF, ALCAM, LAMC1, ANKRD11, LRRC17, GOLGA4, PTPN14, SORBS2, LMNA,
CANX, BHLHE40, ITGA3, ERBIN, GOLGB1, TUSC3, MYH9, PKM, APP, CLTC, E2F7, PRKAG2, COPA, GFPT1, SPIRE1, ZSWIM6, RHOBTB3, DIP2C, FLT1, TXNRD1, PLEC, MPRIP, DDR2, CRIM1, HSP90B1,
DGKG, NPM1, SET, EIF4G1, HDAC9, EIF4G2, S100A6, BAZ1B, HSPB1, NCOR2, CALU, IARS1, RHOA, MBNL1, SYNE1, GDI2, LIMS1, HSPD1, ANXA1, PLXNA2, L1CAM, SPTAN1, HNRNPU, G3BP1, ELOVL5

Decreased expression (100):
- GAPDH (glyceraldehyde-3-phosphate dehydrogenase)
- MT2A (metallothionein 2A)
- SERPINE1 (serpin family E member 1)
- FBN1 (fibrillin 1)
- TMSB10 (thymosin beta 10)
- DLG1 (discs large MAGUK scaffold protein 1)
- FNDC3B (fibronectin type III domain containing 3B)
- NDRG1 (N-myc downstream regulated 1)
- UBC (ubiquitin C)
- OGA (O-GlcNAcase)
- P4HA1 (prolyl 4-hydroxylase subunit alpha 1)
- ELL2 (elongation factor for RNA polymerase II 2)
- SBF2 (SET binding factor 2)
- ERO1A (endoplasmic reticulum oxidoreductase 1 alpha)
- LOXL2 (lysyl oxidase like 2)
- ABCA1 (ATP binding cassette subfamily A member 1)
- SOD2 (superoxide dismutase 2)
- STC1 (stanniocalcin 1)
- DCBLD2 (discoidin, CUB and LCCL domain containing 2)
- LOX (lysyl oxidase)
- FLNB (filamin B)
- ADM (adrenomedullin)
- MT1X (metallothionein 1X)
- SERPINE2 (serpin family E member 2)
- MXI1 (MAX interactor 1, dimerization protein)
- CD44 (CD44 molecule (IN blood group))
- KDM3A (lysine demethylase 3A)
- KCNMA1 (potassium calcium-activated channel subfamily M alpha 1)
- MARCKS (myristoylated alanine rich protein kinase C substrate)
- HLA-B (major histocompatibility complex, class I, B)
- NT5C2 (5'-nucleotidase, cytosolic II)
- STAT1 (signal transducer and activator of transcription 1)
- P4HA2 (prolyl 4-hydroxylase subunit alpha 2)
- NHS (NHS actin remodeling regulator)
- SLC25A37 (solute carrier family 25 member 37)
- ZNF292 (zinc finger protein 292)
- MEIS2 (Meis homeobox 2)
- TXNIP (thioredoxin interacting protein)
- KLF7 (KLF transcription factor 7)
- UBE2O (ubiquitin conjugating enzyme E2 O)
- TNFRSF10B (TNF receptor superfamily member 10b)
- AUTS2 (activator of transcription and developmental regulator AUTS2)
- IFIH1 (interferon induced with helicase C domain 1)
- PSD3 (pleckstrin and Sec7 domain containing 3)
- AKAP12 (A-kinase anchoring protein 12)
- WTAP (WT1 associated protein)
- PLOD2 (procollagen-lysine,2-oxoglutarate 5-dioxygenase 2)
- ZBTB20 (zinc finger and BTB domain containing 20)
- ARRDC3 (arrestin domain containing 3)
- RNF24 (ring finger protein 24)
- HELZ (helicase with zinc finger)
- WSB1 (WD repeat and SOCS box containing 1)
- GPC6 (glypican 6)
- FAM162A (family with sequence similarity 162 member A)
- IFITM3 (interferon induced transmembrane protein 3)
- COL8A1 (collagen type VIII alpha 1 chain)
- NAMPT (nicotinamide phosphoribosyltransferase)
- TMOD1 (tropomodulin 1)
- INSIG2 (insulin induced gene 2)
- B2M (beta-2-microglobulin)
- IFITM1 (interferon induced transmembrane protein 1)
- HILPDA (hypoxia inducible lipid droplet associated)
- FNBP1 (formin binding protein 1)
- THBS2 (thrombospondin 2)
- CALM1 (calmodulin 1)
- AKT3 (AKT serine/threonine kinase 3)
- TFPI (tissue factor pathway inhibitor)
- BNIP3L (BCL2 interacting protein 3 like)
- PLAUR (plasminogen activator, urokinase receptor)
- POLR2A (RNA polymerase II subunit A)
- COL1A2 (collagen type I alpha 2 chain)
- RLF (RLF zinc finger)
- ESYT2 (extended synaptotagmin 2)
- NFKBIZ (NFKB inhibitor zeta)
- NGLY1 (N-glycanase 1)
- NFIX (nuclear factor I X)
- FAM13A (family with sequence similarity 13 member A)
- DTNA (dystrobrevin alpha)
- OPTN (optineurin)
- CCL5 (C-C motif chemokine ligand 5)
- USP3 (ubiquitin specific peptidase 3)
- ANKRD12 (ankyrin repeat domain 12)
- FRMD5 (FERM domain containing 5)
- MAP3K2 (mitogen-activated protein kinase kinase kinase 2)
- C1orf21 (chromosome 1 open reading frame 21)
- HIP1 (huntingtin interacting protein 1)
- RICTOR (RPTOR independent companion of MTOR complex 2)
- SSBP2 (single stranded DNA binding protein 2)
- GLIS3 (GLIS family zinc finger 3)
- SLC22A23 (solute carrier family 22 member 23)
- IFIT3 (interferon induced protein with tetratricopeptide repeats 3)
- DENND5A (DENN domain containing 5A)
- WDR45B (WD repeat domain 45B)
- TRIM56 (tripartite motif containing 56)
- MB21D2 (Mab-21 domain containing 2)
- FBXL2 (F-box and leucine rich repeat protein 2)
- PDPK1 (3-phosphoinositide dependent protein kinase 1)
- FHIP1A (FHF complex subunit HOOK interacting protein 1A)
- MTSS1 (MTSS I-BAR domain containing 1)
- CD47 (CD47 molecule)
